NDUFB7
Homo sapiens, Harmonizome dataset LINCS L1000 CMAP CRISPR Knockout Consensus Signatures

NADH dehydrogenase (ubiquinone) 1 beta subcomplex, 7, 18kDa. The protein encoded by this gene is a subunit of the multisubunit NADH:ubiquinone oxidoreductase (complex I). Mammalian complex I is composed of 45 different subunits. It is located at the mitochondrial inner membrane. This protein has NADH dehydrogenase activity and oxidoreductase activity. It transfers electrons from NADH to the respiratory chain. The immediate electron acceptor for the enzyme is believed to be ubiquinone. [provided by RefSeq, Jul 2008] (NCBI Entrez Gene Database, 4713)

Link: https://ncbi.nlm.nih.gov/gene/4713
Set type: gene perturbation
Association: gene-gene associations by differential expression of gene A following perturbation of gene B
Measurement: gene expression by L1000 assay

Increased expression (250):
S100P, LTF, EEF1A2, PRAME, STEAP1, SERPINE2, ABHD4, PCSK1N, CSTA, MDK, DDX11, CEMIP, ALCAM, COL11A1, ARNT2, TFF1, NQO1, RAPSN, S100A8, NRGN, SRGN, LCN2, PDZK1IP1, DCLK1, FABP4,
CLDN10, EIF5A, JCHAIN, CHST15, GREM1, HOPX, HSPA1A, ELF3, ABHD6, ALDH2, H1-10, CA12, HMGA1, CEACAM6, FADS1, PRR7, AHNAK2, CYP1B1, PRUNE2, ALDH3A1, TESC, PRKD1, AKR1B10, ARMCX6, CMPK1,
TLCD3A, SNCA, LMCD1, HBD, CA2, PTP4A1, PNMA2, PDLIM2, MMD, ALDH5A1, HAUS4, GPX1, TNNT1, PTEN, BLVRB, EMX2, CXCL5, POSTN, F12, DLD, TYRP1, THBS2, DSP, DAD1, TCN1,
PSMB9, KRT15, SPINT2, FASN, WFDC2, NINJ2, POPDC3, MMP11, CEACAM5, DNAJC12, CTSK, TRIM16, RAB21, LCP1, PPBP, LGALS13, CYTL1, AK4, BIN1, FGFR1, MUC5B, UCHL1, FGF1, PTGES, FMO1,
TKTL1, SCG5, CALML5, PDGFRL, G6PD, BBOF1, CRLF1, PLXNC1, BICC1, ENO2, NDN, MLLT11, CDH1, CYP24A1, CLTB, CD48, HACD1, OLFM4, MGAM, KIF2C, KLF2, PUF60, MACROH2A2, CHMP6, SLC1A1,
CXCL14, NDUFB1, MCUR1, FCGBP, HSPB1, SLC7A11, DHCR7, ATP1A2, SORBS3, SRPX, ALAS2, TAC1, HLA-B, SLC4A1, AHSP, ZNF185, BASP1, PSME1, TMEM14B, KYNU, TFPI2, MARCKSL1, NIPSNAP1, EPHX1, MLF1,
QPCT, COL10A1, COMP, KRT14, GCNT3, DERA, HHEX, BCL2A1, VTI1B, CLEC11A, ZNF217, STK10, HPS4, GYG2, RFNG, MFAP5, SFRP4, H1-0, FAM162A, SLC25A12, GDPD5, MICB, RRAGD, FCGRT, FLNA,
CETN2, UGT2B28, ATP6V0E2, SRC, CALML3, ATOX1, TSNAX, GAD1, RAMP1, IMPA2, GPRC5A, POMZP3, EHBP1, SCUBE2, GYPC, RPL26L1, MMP7, LRRC15, DDR2, ECM2, MSLN, CXCL12, HSD17B8, MSRB2, PGD,
MYO1C, PPIF, PF4, ACTN1, HSPA6, GLDC, GSTZ1, BST1, PTP4A3, SORL1, MME, RHOF, LORICRIN, DNAAF11, CRIP1, RGS1, GLRX, PPDPF, LRP4, HMGB2, CDKN1A, PAPPA, EAPP, SLC25A11, TIMM9,
ACOX2, SLC67A1, GHITM, EPCAM, AMZ2, IGFBP6, GPI, COG2, UBE2E1, HMGN1, LSP1, PMP2, PHYH, HSPA12A, FTH1, SORBS1, CIAO3, VGF, PRCP, GSDME, SUGCT, TIMP4, UROS, CD74, MALL

Decreased expression (250):
MGP, SLC38A1, GAPDH, SELENOP, C1QB, C1QA, TNFSF10, RGS5, ADGRE5, RHOBTB3, PIN1, RB1, IL13RA2, TNC, ENC1, TBX3, ADGRL2, PRDX2, RND3, PHACTR2, SDC2, RNASE1, CREB3L2, CD14, DDX39A,
CAST, GBP2, TUBB6, C7, KAZN, ZNF160, ATP8B1, ADIRF, KRT23, GATA2, SFRP1, GUSBP3, AKAP8, MS4A4A, CXCR4, ZNF91, GNA11, CAMK2N1, TMEM176B, DNMT1, PBX3, MYH11, COL1A2, DPP4, NUPR1,
FAR2, TNPO2, PTN, KEAP1, ASXL2, TNFRSF21, TMSB15A, PLA2G2A, TMBIM4, TMT1A, TAGLN, HMGB1, BTBD3, ASS1, IL1R1, MT1E, ZNF589, ARL4A, EZR, BTG1, THSD7A, HS3ST3A1, STUB1, PEG10, PYROXD1,
COL4A5, VWF, VSIG4, RAB14, C4BPA, CCL4, SLC25A13, ST6GALNAC5, NES, SNX11, DNAJB6, SERPINF1, WT1, DOCK9, IFITM1, A2M, PRR11, P2RX5, NFAT5, TBX2, FNDC3A, EDNRA, PGBD5, RAPGEF5, KIF14,
IDO1, KRT18, NBPF10, TLE5, RARRES1, HAUS2, NEFH, CLU, EIF3G, DIP2A, TRIP13, ZNF721, KMT5B, RGS16, MTF2, KCNK3, UBAP2, ZKSCAN1, CCDC86, ESYT1, NFATC3, ATP11B, KRAS, RGCC, ITM2B,
CD163, SIGLEC1, GZMA, BRD4, ILF3, FRMD4B, DIXDC1, C6, HNRNPA3, SLC35D1, BAZ2A, GPM6B, FXYD6, KMT2A, CASP2, IGF2BP3, AGAP1, ZNF611, ZNF44, TGFB2, TARP, ZNF430, TXNDC9, CNPY3, XAF1,
ZNF22, STK26, DST, MAN2A1, HSD17B6, SPATS2L, PCOLCE, SMARCA4, MAFB, TGM2, SOWAHC, HSD17B2, ZBED2, PPP1CC, FBXO21, SMYD2, PAN2, MMP2, DYNC1LI2, BRD2, CCL18, TDO2, SIX1, LANCL2, MT1M,
PLK2, RNF128, GNMT, CUX1, SPRY2, RBM3, SEMA3C, NOP56, RRBP1, ZNF665, RBPJ, POLR1B, GNE, RPL10, CHIT1, F13A1, LRRC17, TBL1X, VPS13B, SLCO2B1, ARID4A, SYT1, ZNF562, TIMM13, SPIN1,
AUTS2, NEFM, S100A6, CDS1, S100A11, GZMB, BBX, HSPB8, KLF6, NUDT15, YME1L1, CXCL10, SH3BP4, COXFA4L2, MRPL4, DKFZP586I1420, FILIP1L, FCN3, NECTIN3, ALAS1, CHD4, CRK, TPD52L1, CD9, LMNA,
TNFAIP2, SKIC3, MCOLN1, ZNF136, DENND4C, TARS1, ALDH1A2, SETD6, SYNJ2, NR2F2, FOXF1, GTF2H3, TRIM29, TLE4, ADAMTS1, TCF12, NR2F1, SEC14L1, ZNF12, FBXL12, ZNF652, COBLL1, HACD3, ACTG2, SLC25A24
